# CPC005 PC3 6H-tamoxifen, 4-hydroxy-, (z)--10.0

Organism: Homo sapiens
Source: Enrichr library LINCS L1000 Chem Pert
Set type: genes differentially expressed after treatment with a drug or compound
Resource: https://clue.io/

Up-regulated or higher (34):
- ZNRF4 (zinc and ring finger 4)
- NOTCH1 (notch receptor 1)
- POLR1HASP (POLR1H antisense, pseudogene)
- DAP (death associated protein)
- PTK2B (protein tyrosine kinase 2 beta)
- PPP2R5D (protein phosphatase 2 regulatory subunit B'delta)
- ZNF84 (zinc finger protein 84)
- ZZEF1 (zinc finger ZZ-type and EF-hand domain containing 1)
- BFAR (bifunctional apoptosis regulator)
- CLDN7 (claudin 7)
- ZNHIT1 (zinc finger HIT-type containing 1)
- ZNF93 (zinc finger protein 93)
- HIP1R (huntingtin interacting protein 1 related)
- CCR9 (C-C motif chemokine receptor 9)
- GCLC (glutamate-cysteine ligase catalytic subunit)
- ZRSR2 (zinc finger CCCH-type, RNA binding motif and serine/arginine rich 2)
- ERG (ETS transcription factor ERG)
- ZNF839 (zinc finger protein 839)
- CEP83 (centrosomal protein 83)
- ZPBP (zona pellucida binding protein)
- ZSCAN12 (zinc finger and SCAN domain containing 12)
- ADH5 (alcohol dehydrogenase 5 (class III), chi polypeptide)
- CRY2 (cryptochrome circadian regulator 2)
- CIB2 (calcium and integrin binding family member 2)
- ZSCAN16 (zinc finger and SCAN domain containing 16)
- SSTR3 (somatostatin receptor 3)
- CAV1 (caveolin 1)
- CD74 (CD74 molecule)
- ZP2 (zona pellucida glycoprotein 2)
- EMC7 (ER membrane protein complex subunit 7)
- ZYX (zyxin)
- CRTC3 (CREB regulated transcription coactivator 3)
- CASP1 (caspase 1)
- JADE2 (jade family PHD finger 2)

Down-regulated or lower (36):
- APMAP (adipocyte plasma membrane associated protein)
- ARPP19 (cAMP regulated phosphoprotein 19)
- ATP6V0A1 (ATPase H+ transporting V0 subunit a1)
- BTF3 (basic transcription factor 3)
- CA5BP1 (carbonic anhydrase 5B pseudogene 1)
- CCNC (cyclin C)
- CDC14B (cell division cycle 14B)
- CDKN2A (cyclin dependent kinase inhibitor 2A)
- DNMT1 (DNA methyltransferase 1)
- DTNA (dystrobrevin alpha)
- ENPP1 (ectonucleotide pyrophosphatase/phosphodiesterase 1)
- ETHE1 (ETHE1 persulfide dioxygenase)
- FAM120A (family with sequence similarity 120 member A)
- FBXO9 (F-box protein 9)
- FGFR3 (fibroblast growth factor receptor 3)
- H2BC8 (H2B clustered histone 8)
- HAVCR1 (hepatitis A virus cellular receptor 1)
- HLA-DRA (major histocompatibility complex, class II, DR alpha)
- KCND3 (potassium voltage-gated channel subfamily D member 3)
- KCNK15 (potassium two pore domain channel subfamily K member 15)
- MYCBP2 (MYC binding protein 2)
- NPAS2 (neuronal PAS domain protein 2)
- NRIP3 (nuclear receptor interacting protein 3)
- PGAM1 (phosphoglycerate mutase 1)
- PGGT1B (protein geranylgeranyltransferase type I subunit beta)
- PPID (peptidylprolyl isomerase D)
- PTMA (prothymosin alpha)
- TAF6 (TATA-box binding protein associated factor 6)
- TBC1D1 (TBC1 domain family member 1)
- TMEM230 (transmembrane protein 230)
- ZNF821 (zinc finger protein 821)
- ZSCAN5A (zinc finger and SCAN domain containing 5A)
- ZWILCH (zwilch kinetochore protein)
- ZWINT (ZW10 interacting kinetochore protein)
- ZXDB (zinc finger X-linked duplicated B)
- ZXDC (ZXD family zinc finger C)
